Organism: Homo sapiens
Source: Enrichr library L1000 Kinase and GPCR Perturbations
Set type: genes differentially expressed after knockdown, knockout, mutation or overexpression of the named gene
Resource: https://clue.io/

Up-regulated or higher (300):
AAK1, ACOX1, ACTL7B, ADAM18, ADAM30, ADGRB3, ADM, ADRA1A, ADRA1B, AGAP2, ALPI, ALX4, AMELX, AMELY, ANKRD36BP2, AP4E1, APOC3, ARHGEF15, ARL4D, ATAD5, ATF2, ATF7, ATG10, AVPR1A, BCL2,
BMPR2, BPNT1, BUB1, C1orf115, C2CD3, C5AR2, CACNA1G, CACNA1I, CAPN5, CASP5, CASS4, CCDC30, CCDC40, CCDC82, CCL24, CDK13, CDKL1, CEACAM4, CEBPA, CEBPE, CEP152, CES1, CHRNA4, CHRNB3, CIITA,
CMKLR1, CRACDL, CRIP1, CRYBB3, CRYGC, CSF2RA, CSTA, CYP1B1, CYP2A7P1, DBF4B, DCAKD, DDR1-DT, DHRS7, DIAPH2-AS1, DLX4, DNAJC28, DRD3, EFNB1, ELAC1, ELP6, ERC2-IT1, ETV3, EXO5, FGF20, FIG4,
FLJ11292, FSCN2, FSTL4, GAPDH, GDF9, GFRA2, GLP1R, GLRA1, GNGT1, GOLGA2P5, GP6, GPR31, GPR45, GPR68, GRIP1, GRM1, GRM8, H2BC14, H4C13, H4C7, HAAO, HCG4B, HCG9, HCN4, HCRTR1,
HES2, HEXA-AS1, HNF1A, HPS6, HTR5A, HTR7, HTR7P1, HYDIN, ICE2, ID2B, IFNA6, IFNW1, IGSF9B, IKBKB, IL17A, IL17B, IL23A, INSL6, IRGC, ITGB1, KAT8, KCNB2, KCNC3, KCND3, KCNJ13,
KCNJ14, KCNK10, KCNK13, KIF24, KIF5C, KIR3DX1, KLF12, KLF17P1, KLHDC8A, KLHL9, KNOP1, KRT19P2, KRT84, LATS1, LCOR, LGALS13, LMTK2, LOC57399, LOC647070, LPAL2, LRFN4, MAPK11, MARCHF5, MARK2, MASP2,
MATN1, MAU2, MCM3AP, MGC4859, MID1IP1, MKRN7P, MORC1, MR1, MRAS, MSI1, MTNAP1, MTNR1A, MUSK, MYCN, MYEF2, MYO7A, MYO7B, MZF1, NAG18, NAIP, NECTIN1, NEU2, NFRKB, NPY6RP, NUDT7,
NXF2, OGFOD2, OPRL1, OR10H1, OR1A2, OR2H2, OR7C1, P2RY6, PAK1, PCDHA2, PCDHGA3, PCNX2, PDPR, PDX1, PEX5L, PF4V1, PHC3, PIBF1, PIGB, PIWIL2, POLH, POU2F3, POU3F4, PPP1R37, PRDM9,
PRKN, PSORS1C1, PTPRJ, QSER1, QTGAL, RAX, RBBP9, RBMXL2, RIN3, RNASEL, RND3, RNLS, RO60, RORB, ROS1, RPGRIP1, RPL14, RPS2P45, RUNX2, S100A12, S1PR2, SACK1E, SARDH, SCAI, SCN10A,
SCN2B, SCN5A, SDC2, SEC14L4, SEMA3D, SFMBT1, SH2D3A, SH3GLB1, SIRT7, SLC12A4, SLC22A14, SLC25A42, SLC26A1, SLC27A2, SLC39A9, SLC52A1, SLC5A7, SLC68A1, SLC6A11, SLCO1A2, SMG7-AS1, SMIM8, SNCA, SOCS3, SOCS7,
SOX21, SOX5, SPATA1, STAMBP, SUMO3, SUV39H2, TAB1, TACR1, TAS2R14, TBC1D22B, TBCCD1, TBR1, TBX1, TBX10, TEC, TEX41, TLR6, TLX2, TMEM135, TNNI3K, TNP2, TRAIP, TREM1, TRIM15, TRIM26,
TSSK1B, TSSK2, TUB, TULP1, UCHL5, USP49, VEZT, VSX1, WARS2, WDR41, XYLB, YY2, ZBTB7C, ZC3H4, ZC3H7B, ZFHX2, ZNF221, ZNF304, ZNF318, ZNF355P, ZNF442, ZNF562, ZNF613, ZNF614, ZPR1P1

Down-regulated or lower (300):
ANKRD26, TTLL4, CRYBG1, STEEP1, PHB2, MBD3, THEM6, UBE2J1, SIRPG, EFCAB6, MSL1, BRD7P3, MMP27, VEGFB, CFHR5, MEST, CAPN7, DDX50, TULP4, ITGA3, KIR2DS5, MAPKAPK5-AS1, SLC2A4, NPY2R, LOC100506469,
SLC9A5, KRT18, RNF2, PSMB6, BSG, SNX6, DDAH1, TMPRSS5, MRPL4, ACTG2, ITGAE, TIMELESS, CFL1, HCFC1, DCAF8, MYF5, SETD4, SENP3, MPL, ITGA9, TMF1, TNKS, EPM2A, TFAP2A, LOC100131825,
USP5, SORT1, FLNC, TAF13, EXOC6B, KRTAP5-9, SLC2A6, CD160, LAMB4, CTRL, DUS4L, EIF3G, GNAS, YKT6, LANCL2, ZHX3, TELO2, SDC4, AMIGO2, NACA, GMPS, P3H2, CCN2, CDKN2A, ANK1,
VOPP1, ECI1, RPS12, SEZ6L2, DRG2, CLTB, ZWINT, RPL9, GLO1, FAM153A, RPAP1, HOXB9, DNAH2, OR1A1, PEA15, ZNF480, PLEKHA5, SCGB2A1, ESYT1, LMAN1L, GRM6, TARDBP, LIG3, SEC24C, COX4I1,
PLA2G2D, ANXA2, C16orf95, GLT8D1, KRT37, ASB1, KIF14, TSR3, PHOX2A, HAND1, RPSA, RANBP10, HEBP2, VPS13B, ARHGDIB, DZIP3, TCF3, RRH, TRPV5, FLJ11710, PRRG2, CYP2C19, NDUFA10, SPECC1L, DDX49,
MC5R, NRBF2, LRFN3, PAGE4, GRIP2, TRMT5, SCML2, HS1BP3, PFN1, MORF4L2, TACC1, SMARCB1, FGF3, MRE11, PLEKHO1, ZNF771, CIAO3, FAIM2, HRC, FSHR, CEP250, RARRES2, SIRT6, MLF2, PPIB,
ZNF211, GJA1, ACP2, TUBB6, UFSP2, MUC3A, RNF38, CASR, OPRD1, CMAS, RPL39L, MSN, ZDHHC6, GPR107, CENPT, IRF2, NXN, TRDN, TXNRD2, ZNF532, WDR62, NPPC, KIF1C, CCT8, IFNA14,
PDIA6, HAS2, ACADVL, APOO, GSTT1, STK25, BCL9, ITSN1, MINAR1, RAB11FIP3, PSMA1, SERPINH1, SIPA1, GUCA1B, SVIL, CCDC57, HOXC11, LPAR6, HOXB2, RPS13, ADRM1, RPL7A, CAV1, PRKCA, LIPG,
CD9, SAR1A, UTP11, DNM1, TRMT61A, COL19A1, MLL4, POLR2L, COQ3, FKBP4, ADGRA2, DNASE2, ARAP1, GIMAP4, KIAA1654, DCAF11, KLHL18, CCN1, KIR2DL1, LINC03124, SCN4A, MT2A, PAX9, CRYBB2P1, UTP14A,
INO80B, SLC25A1, SCLY, ARIH2, LARGE1, MGAT1, ASRGL1, DNAJC7, ZNF783, MIF, COPB2, MED8, FGF18, HIF1A, SPON2, FOXM1, SUPT5H, FSD1, ZNF550, DUSP11, ASS1, FOXN1, ZNF83, OR12D3, NPRL3,
PUF60, TSPAN4, ING1, TPI1, GOSR2, SDC1, CDCA8, CD63, QPCT, SLAMF8, RSU1, MCM2, DENND1B, ZNF91, SFRP4, RNFT1, IFNA17, DNM2, FXYD6, HOXD1, STK11, FAM149B1, DKFZP434C153, CMPK1, PGPEP1,
HNF1B, STON1, SMOX, HIVEP3, PTMA, ZNF711, CAPZB, PPM1E, GOLGA4, CRABP1, NCLN, PANK3, MGST3, XCL1, NABP2, NDE1, DARS2, UGP2, RCBTB2, DRC11, PRDM5, LGALS1, CCSER2, SMO, OTUB2

Gene set: CHEK2 knockdown 96h HA1E
